Organism: Homo sapiens
Source: Harmonizome dataset LINCS L1000 CMAP Signatures of Differentially Expressed Genes for Small Molecules
Set type: small molecule perturbation
Association: gene-small molecule associations by differential expression of gene following small molecule perturbation
Measurement: gene expression by L1000 assay

Increased expression (33):
- 1060P11.3
- ACP3 (acid phosphatase 3)
- ARMCX2 (armadillo repeat containing X-linked 2)
- ARNT2 (aryl hydrocarbon receptor nuclear translocator 2)
- BCL11A (BCL11 transcription factor A)
- CD40 (CD40 molecule)
- CHI3L1 (chitinase 3 like 1)
- CYP1A1 (cytochrome P450 family 1 subfamily A member 1)
- CYP4B1 (cytochrome P450 family 4 subfamily B member 1)
- FKBP4 (FKBP prolyl isomerase 4)
- H2AZ2 (H2A.Z variant histone 2)
- HLA-DQA1 (major histocompatibility complex, class II, DQ alpha 1)
- IFI16 (interferon gamma inducible protein 16)
- IGL (immunoglobulin lambda locus)
- IPO13 (importin 13)
- KRT13 (keratin 13)
- KRT15 (keratin 15)
- LOC100505650
- MAOA (monoamine oxidase A)
- MMP9 (matrix metallopeptidase 9)
- MX1 (MX dynamin like GTPase 1)
- PLEKHM1 (pleckstrin homology and RUN domain containing M1)
- PMM2 (phosphomannomutase 2)
- RGCC (regulator of cell cycle)
- RPS5 (ribosomal protein S5)
- S100A12 (S100 calcium binding protein A12)
- S100A8 (S100 calcium binding protein A8)
- SH3YL1 (SH3 and SYLF domain containing 1)
- TACSTD2 (tumor associated calcium signal transducer 2)
- TNFSF10 (TNF superfamily member 10)
- TRIB3 (tribbles pseudokinase 3)
- XIST (X inactive specific transcript)
- ZBED5 (zinc finger BED-type containing 5)

Decreased expression (54):
- FOXD1 (forkhead box D1)
- CXCL12 (C-X-C motif chemokine ligand 12)
- PRPS2 (phosphoribosyl pyrophosphate synthetase 2)
- RPL38 (ribosomal protein L38)
- ZEB2 (zinc finger E-box binding homeobox 2)
- PDLIM1 (PDZ and LIM domain 1)
- IL17RB (interleukin 17 receptor B)
- STK26 (serine/threonine kinase 26)
- RPL27A (ribosomal protein L27a)
- TM4SF1 (transmembrane 4 L six family member 1)
- BAG2 (BAG cochaperone 2)
- MYO5C (myosin VC)
- MAN1A1 (mannosidase alpha class 1A member 1)
- COL1A1 (collagen type I alpha 1 chain)
- TWIST1 (twist family bHLH transcription factor 1)
- TOX3 (TOX high mobility group box family member 3)
- PON2 (paraoxonase 2)
- THBS2 (thrombospondin 2)
- NR2F1 (nuclear receptor subfamily 2 group F member 1)
- CXCL8 (C-X-C motif chemokine ligand 8)
- SEPTIN11 (septin 11)
- GMDS (GDP-mannose 4,6-dehydratase)
- COCH (cochlin)
- F13A1 (coagulation factor XIII A chain)
- FBN1 (fibrillin 1)
- ITPRID2 (ITPR interacting domain containing 2)
- COL14A1 (collagen type XIV alpha 1 chain)
- ASPN (asporin)
- RPS11 (ribosomal protein S11)
- MFAP5 (microfibril associated protein 5)
- TNC (tenascin C)
- LMNA (lamin A/C)
- PGAM1 (phosphoglycerate mutase 1)
- OLFML2B (olfactomedin like 2B)
- AK4 (adenylate kinase 4)
- RGS2 (regulator of G protein signaling 2)
- HTR2B (5-hydroxytryptamine receptor 2B)
- RPL37A (ribosomal protein L37a)
- SFN (stratifin)
- ADAM12 (ADAM metallopeptidase domain 12)
- GPC3 (glypican 3)
- PMP22 (peripheral myelin protein 22)
- FSCN1 (fascin actin-bundling protein 1)
- SLC27A2 (solute carrier family 27 member 2)
- FAR2 (fatty acyl-CoA reductase 2)
- COMP (cartilage oligomeric matrix protein)
- CRIP1 (cysteine rich protein 1)
- DACT1 (dishevelled binding antagonist of beta catenin 1)
- GPM6B (glycoprotein M6B)
- HMGCS1 (3-hydroxy-3-methylglutaryl-CoA synthase 1)
- FCGR2A (Fc gamma receptor IIa)
- PELI2 (pellino E3 ubiquitin protein ligase family member 2)
- TYRP1 (tyrosinase related protein 1)
- CCL18 (C-C motif chemokine ligand 18)

Gene list: BRD-A03359064_ICI-89406_HA1E_24.0_h_10.0_um
